# C10orf95

Organism: Homo sapiens
Source: CM4AI KOLF21J CRISPRi Gene Perturbation Atlas, Harmonizome

Up-regulated genes (218):
TSHZ1, ZC3H10, PTPRH, AGXT2, SLC13A5, OR1M1, NADSYN1, FAM186A, FEV, PCDHB1, MS4A6E, CFAP141, NPC1L1, GSE1, TMEM132D, MACROD2, CSAG2, TPTE, WNT16, THUMPD3, TLR6, CRB1, LPO, KRT86, IER5,
TOMM20L, SLCO1C1, NXNL1, DGKI, ZNF417, DLX3, MAP3K7CL, CHRNA1, RPL3L, CD247, DNAH8, TTBK1, CS, RGPD3, IP6K3, DDN, MATR3, LOC124906010, FAM90A1, LCN12, SPIB, CARNS1, NIBAN1, SLC17A3, H3C3,
TAS2R5, LAMP3, OC90, CAMK2A, ERICH4, OAZ3, MAGEA2B, ACOT12, PREB, LCLAT1, ZBED6, CRYZL2P-SEC16B, CCDC137, SDSL, TMEM215, SRL, INPP5K, SCAMP1, GOLGA8M, TEX38, ZHX2, SIDT1, TLR7, LRRC32, CCL25,
ALS2CL, RAI2, SLC39A4, SLC17A6, CFAP100, ANKRD33, MEIOSIN, OR14A2, CCR3, UGT3A1, C3orf38, EPHA5, TMPRSS11A, RSPH10B, TAF9B, TP63, KRT17, SEZ6L, CLCNKB, ACADL, NRAP, C1orf185, FOXP2, PTGER1, SYCP3,
SUSD2, IL12RB1, KCNJ10, TRIP4, ITGA8, ITGB7, PAX2, HNF1B, PCDHAC2, CRX, UGT1A8, LMOD3, ACSS3, A1CF, ZNF774, SRPK2, ALG10B, TMPRSS12, SLC22A8, SLC6A4, CTRC, TAF7L, SLC22A31, SERPINI2, TRPM5,
GCSAM, CLXN, CNR1, MAP3K19, SQOR, BRINP2, VTN, ATP1B2, PON1, LIAT1, CCDC154, TMEM45B, CREG1, BAAT, STYXL2, GLDN, SOWAHD, CFHR5, WNT9B, CAMK2B, SOWAHA, NFAM1, MZB1, ZNF791, GPRC6A,
RFX6, ADGRG1, IL17B, WDR87, A3GALT2, NOTCH2NLB, PRB4, HCK, GCOM1, GALNT5, EPHB3, SYP, PASD1, PFKFB1, OR52A5, EZH2, ZSCAN4, FOXA2, CCL27, ZNF70, FAM25G, ZNF133, SPATA22, LOX, MSANTD1,
OR2A14, SHROOM1, MS4A13, SERPINB8, IRX4, TRADD, RC3H1, AGT, C2orf78, TGFB3, NOX3, SLC47A2, PHACTR1, ORM2, NOTUM, CCDC117, UCN, BTN1A1, IL16, SMIM31, MAP2, GNAT3, RHCG, SNX16, METTL26,
APOBEC3F, FOXN4, CARD9, RIPPLY2, ZIM2, JADE1, CRIP1, EVI2A, VSIG1, FKBP1C, DAO, SULT2A1, NAA11, CLDN18, NEIL3, DKK2, CPLX1, IL21R
